Gene set: Genes Up-Regulated In Expression In 10 Wk Frataxin KO Friedreich Ataxia Mice GSE31208
Species: Homo sapiens
Database: Enrichr library HDSigDB Human 2021
Study: GSE31208
Set type: gene signatures collected for Huntington's disease research
Resource: https://www.hdinhd.org/

Genes (1742):
AAK1, AARS1, ABCA5, ABCA7, ABCA8, ABCC1, ABCE1, ABHD6, ABI2, ABI3BP, ABRA, ABRAXAS2, ACBD3, ACE, ACE2, ACKR4, ACO2, ACOT9, ACOX2, ACP1, ACP2, ACSL4, ACTA1, ACTB, ACTN1,
ACTR1B, ACTR3, ADA, ADAM19, ADAM9, ADAMTS1, ADAMTS2, ADAMTSL2, ADAMTSL5, ADCY7, ADGRE1, ADGRG3, ADSS1, AEBP1, AEBP2, AEN, AFF2, AFF4, AFG3L2, AGAP1, AGO2, AHNAK2, AKIP1, AKR1A1, AKR1B10,
AKR1B15, ALDH18A1, ALDH1A1, ALDH1A2, ALDH1A3, ALDH1L2, ALDH3B1, ALDH3B2, ALG5, ALKBH2, AMOT, ANGPTL6, ANGPTL7, ANKHD1, ANKHD1-EIF4EBP3, ANKRD1, ANKRD12, ANKRD23, ANKRD28, ANKRD33B, ANLN, ANXA1, ANXA2, ANXA2P2, ANXA3,
ANXA4, ANXA5, ANXA7, AOPEP, AP1M1, AP2B1, AP3B1, APMAP, APOBEC1, APOD, APOE, APPL1, APRT, AQP8, ARAP2, ARF3, ARF4, ARF6, ARFGAP2, ARFGAP3, ARFGEF2, ARFGEF3, ARHGAP9, ARHGDIA, ARHGEF2,
ARHGEF28, ARHGEF5, ARID3B, ARID5A, ARIH1, ARIH2, ARL4C, ARL4D, ARL8A, ARMC8, ARPC2, ARPP19, ARRB2, ARRDC4, ARSG, ARV1, ASCC2, ASCC3, ASNS, ASPN, ASPSCR1, ATAD3A, ATAD3B, ATAD3C, ATAD5,
ATF3, ATF4, ATF5, ATF6, ATG3, ATIC, ATL3, ATMIN, ATP1B1, ATP1B4, ATP5IF1, ATP6V0A1, ATP6V1A, ATP6V1B2, ATP6V1C1, ATP6V1H, ATP7A, ATP9B, ATR, ATXN10, AUH, AVIL, AXIN1, B3GNT5, B3GNT9,
B4GALT5, B4GALT6, BABAM2, BACE2, BASP1, BAX, BAZ1A, BCAT1, BCL2, BCR, BDH1, BDNF, BECN1, BEX1, BEX2, BEX3, BGN, BHLHE41, BICC1, BICD1, BID, BMP2K, BOK, BOP1, BORCS6,
BTBD10, BTG3, BTRC, C1QC, C1QTNF7, C3AR1, C4A, C4B, C4B_2, C5AR1, CACNB1, CADM2, CALD1, CALHM5, CALM2, CALM3, CALU, CAMKK2, CAMTA1, CAP1, CAPG, CAPN6, CARM1, CARMIL1, CARNS1,
CARS1, CASP14, CASP3, CASP4, CASP5, CAST, CC2D1B, CCDC122, CCDC174, CCDC180, CCDC50, CCDC59, CCDC68, CCDC80, CCDC88A, CCDC93, CCL2, CCL7, CCL8, CCN1, CCN2, CCN4, CCN5, CCND1, CCR1,
CCR2, CCR5, CCT2, CD109, CD207, CD24, CD44, CD52, CD68, CDC16, CDC42, CDC42SE2, CDIPTOSP, CDK18, CDK5RAP3, CDKL1, CDKL2, CDSN, CDV3, CEBPG, CELA1, CEMIP2, CENPA, CEP192, CEP83,
CER1, CERS6, CFH, CFL1, CFL2, CGREF1, CH25H, CHAC1, CHD1L, CHI3L1, CHM, CHML, CHMP1B, CHMP3, CHMP4C, CHN2, CHPF2, CHRDL1, CILP, CIRBP, CKAP4, CKMT1A, CKMT1B, CLBA1, CLCF1,
CLCN5, CLEC16A, CLEC4A, CLEC4C, CLEC4D, CLEC5A, CLEC6A, CLIC5, CLMP, CLN6, CLOCK, CLTC, CNDP2, CNKSR1, CNKSR3, CNN3, CNNM4, CNPY3, CNTLN, COG1, COG2, COL12A1, COL14A1, COL1A1, COL1A2,
COL27A1, COL3A1, COL4A1, COL4A2, COL5A1, COL5A2, COL6A1, COL8A1, COL8A2, COLEC12, COMP, COMT, COMTD1, COPA, COPG1, COPG2, COPS2, COQ8B, CORO6, COTL1, COX6A1, CP, CPD, CPEB1, CPNE8,
CPSF2, CPXM2, CRCP, CREB3L2, CRISPLD1, CRISPLD2, CRK, CRLF1, CRLF2, CRYL1, CRYM, CSAD, CSF1R, CSF2RA, CSF2RB, CSNK1D, CSNK1G3, CSNK2A1, CSNK2A3, CSTB, CSTF1, CTHRC1, CTPS1, CTR9, CTSA,
CTSB, CTSC, CTSD, CTSK, CTSL, CTSS, CTSV, CTSZ, CTTN, CTU2, CUL2, CUL4B, CUL7, CWC27, CX3CL1, CXCL14, CXCL16, CXCR6, CYB561, CYB5B, CYB5R1, CYB5R2, CYB5R3, CYFIP1, CYGB,
CYP1B1, CYP2D6, CYP2D7, CYP4F3, CYSLTR1, CYTH3, DAB2, DANCR, DAP, DAPK3, DAPP1, DBN1, DCAF10, DCAF13, DCAF5, DCLK1, DCLK3, DCN, DCTN4, DDA1, DDAH1, DDI2, DDIAS, DDIT3, DDX1,
DDX10, DDX18, DDX21, DDX27, DDX39A, DDX3X, DDX3Y, DDX46, DDX50, DDX56, DEF8, DEGS1, DENND4A, DENND5B, DEPTOR, DERA, DESI2, DGAT1, DHDDS, DHX33, DIAPH1, DIO2, DLG2, DLGAP4, DMPK,
DMXL2, DNAJB6, DNAJC10, DNAJC18, DNAJC2, DNAJC7, DNASE2, DNM1, DNM2, DNTTIP2, DOCK10, DOCK7, DOK7, DPAGT1, DPH5, DPY19L1, DPYSL3, DSE, DSN1, DST, DTNA, DUBR, DUSP3, DUSP4, DUSP6,
DVL1, DVL1P1, DYNC1LI1, DYSF, E2F5, EAF2, ECRG4, EDA2R, EDN1, EDNRB, EEA1, EEF1A1, EEF1A1P5, EEF2, EFEMP2, EFHD2, EGR2, EGR3, EHBP1L1, EHD3, EHD4, EID1, EIF1AD, EIF1AX, EIF1AY,
EIF2B3, EIF2S2, EIF3A, EIF3C, EIF3CL, EIF4A1, EIF4B, EIF4E2, EIF4EBP1, EIF4EBP3, EIF5, EIF5A2, EIF6, ELN, ELOVL1, EMCN, EMILIN1, EMP1, EMP2, ENAH, ENG, ENO1, ENPP1, ENPP6, ENTPD1,
ENY2, EPRS1, EPS8, ERBIN, ERCC6L2, EREG, ERLIN1, ERN1, ERO1A, ESF1, ETV5, EVI2B, EVI5, EXOC1, EXOC5, EXOC6, EXOC6B, EXOSC9, EXTL1, EXTL2, EYA2, EZH2, F2R, FAAP20, FADS3,
FADS6, FAIM, FAM114A1, FAM120B, FAM149A, FAM177A1, FAM204A, FAM216A, FAM221A, FAM227B, FAM50A, FAM91A1, FAR1, FAT1, FBLN2, FBLN5, FBN1, FBRSL1, FBXL2, FBXL4, FBXO30, FBXW12, FBXW8, FCER1G, FCGR2A,
FCGR2B, FCGR2C, FCGR3A, FCGR3B, FCSK, FEM1B, FEM1C, FGF21, FGF6, FHL1, FIBIN, FIBP, FILIP1L, FIRRE, FKBP10, FKBP15, FKBP1B, FLNC, FMO2, FMOD, FN1, FNIP2, FOXC2, FOXJ3, FOXP2,
FPR2, FPR3, FRA10AC1, FRZB, FSTL1, FTL, FTSJ3, FUCA1, FXYD5, FXYD6, FXYD6P3, FYB1, FYTTD1, FZD7, G6PD, GAB2, GAB4, GABARAPL1, GABARAPL3, GABBR1, GABRA3, GADD45A, GADD45G, GALK2, GALNS,
GAPDH, GAR1, GARRE1, GARS1, GAS2L3, GAS5, GASK1B, GATA4, GBE1, GCLC, GCLM, GDA, GDAP2, GDF15, GDI1, GEMIN5, GID8, GJA1, GJA4, GJB5, GLCE, GLTP, GMFB, GMPPB, GNA13,
GNAI1, GNB1, GNB3, GNG12, GNG2, GNL3, GNPDA1, GNPDA2, GOLGA2, GOLGA3, GOLIM4, GOLM2, GP1BB, GPALPP1, GPATCH2L, GPATCH4, GPC4, GPD1, GPM6B, GPNMB, GPR137B, GPR146, GPR176, GPR183, GPR39,
GPR68, GRIN2C, GRIP1, GRK3, GRN, GRPEL2, GRWD1, GSDME, GSG1L, GSK3B, GSN, GSPT1, GSR, GSS, GSTA1, GSTA2, GSTA3, GSTA5, GSTO1, GTF2B, GTF2H1, GTF3C2, GTF3C3, GTPBP2, GTPBP4,
GYG1, H1-2, H3-3A, H3-5, HAGHL, HARS1, HAUS2, HAUS6, HAUS7, HAUS8, HAX1, HBEGF, HCFC2, HDAC6, HDGFL3, HEATR1, HEBP2, HECTD2, HEPH, HERC3, HEXB, HIF1A, HK1, HMCN1, HMGN3,
HMOX1, HNRNPA1, HNRNPA1L2, HNRNPA1L3, HNRNPA3, HP1BP3, HPS3, HS6ST1, HSPB7, HTATIP2, HYKK, IARS1, ID2, ID4, IDE, IFFO1, IFRD1, IFT74, IGF1, IGF1R, IGF2, IGFBP4, IGFBP7, IGHM, IKBIP,
IL18BP, IL6, IL6ST, INSR, INTS6, IP6K2, IPO4, IPO7, IQGAP1, IRS2, ISM1, ITGA1, ITGA5, ITGA9, ITGB5, ITGBL1, ITPRIP, IVNS1ABP, JPT1, JPT2, KALRN, KCNE4, KCNT2, KCTD18, KCTD3,
KCTD6, KDELR2, KDELR3, KDM5C, KDM5D, KIAA0930, KIDINS220, KIF1A, KIF1B, KIF20B, KIF2A, KIF3A, KIF3B, KIF5B, KLC1, KLHL22, KLHL6, KPNB1, KREMEN1, KRI1, KRT18, LBP, LCN2, LCP1, LDB3,
LDLRAD3, LEPROT, LEPROTL1, LGALS3, LGALS8, LHFPL2, LHFPL6, LIAS, LIG3, LILRA1, LILRA2, LILRA3, LILRA4, LILRA6, LILRB1, LILRB2, LILRB5, LIMK2, LITAF, LLPH, LMAN1L, LMNA, LMO2, LMO4, LONP1,
LONP2, LONRF3, LOX, LOXL1, LOXL2, LOXL3, LPAR1, LRP8, LRRC40, LRRC59, LRRC8D, LRRFIP1, LTB4R2, LTBP2, LTBP3, LTN1, LUM, LYPD6B, LYST, LZTFL1, MAEA, MAFK, MAGED2, MAK16, MALAT1,
MAN1C1, MAOA, MAP1A, MAP1B, MAP3K7, MAP4, MAPK6, MAPRE1, MAPRE2, MARCHF1, MARCHF3, MARCHF7, MARCKSL1, MARK4, MBD5, MCM9, MCRIP1, MDFIC, MDP1, ME2, MED10, MED14, MED15, MED20, MEDAG,
MEG3, MEI4, MEIS3, MEIS3P1, MEIS3P2, MEOX1, METTL1, MFAP2, MFAP4, MFAP5, MFSD1, MGP, MICAL1, MICAL2, MINDY1, MIOS, MIR22HG, MKNK1, MKRN1, MKRN4P, MLEC, MLLT3, MMP10, MMP12, MMP14,
MMP2, MMP3, MMRN1, MNAT1, MOB1B, MOCS2, MORF4L2, MORN4, MPEG1, MR1, MRAS, MRC1, MRC2, MRE11, MRGPRX2, MRGPRX3, MRGPRX4, MROH1, MRPL42, MRPL52, MRPS18B, MS4A6A, MS4A6E, MS4A7, MSANTD3,
MSMO1, MSN, MSR1, MTDH, MTHFD1L, MTHFD2, MTM1, MTMR1, MTMR2, MTMR6, MTOR, MTPAP, MTR, MTTP, MVP, MXRA7, MYBPC3, MYCBP2, MYH10, MYH7, MYH9, MYL6, MYL9, MYO1C, MYO1E,
MYO5A, MYO7A, MYO9B, MYOC, MYOF, MYOM2, NAA50, NAB2, NABP1, NAGLU, NANS, NARS1, NAT10, NCAM1, NCAPG2, NCF1, NCF1B, NCF1C, NCKAP1L, NDRG4, NEAT1, NEBL, NEK3, NELFE, NEMF,
NEU1, NFATC1, NFXL1, NHLRC3, NIBAN1, NIFK, NIN, NIPSNAP3A, NIPSNAP3B, NLN, NLRC3, NME1, NMRAL1, NMRK2, NMT1, NMT2, NOAZFP, NOB1, NOC4L, NOL11, NOL3, NOP14, NOP16, NOP56, NOP58,
NOPCHAP1, NOX4, NPPA, NPPB, NQO1, NR1D1, NR2C1, NR4A1, NR4A3, NRG1, NRIP3, NRXN2, NSA2, NSD1, NSMF, NSUN2, NTMT1, NUCB2, NUCLEOLIN, NUDCD1, NUDCD2, NUDT16, NUFIP1, NUP205, NUP43,
NUP58, NUP62, NUP93, NUPR1, NVL, ODC1, ODR4, OLFML1, OLFML3, OMD, OPTN, ORC2, OSBP, OSBPL9, OSMR, OTUB2, OTULIN, P2RX4, P2RY6, P3H2, PA2G4, PABIR2, PACSIN3, PAFAH1B2, PALM2AKAP2,
PAMR1, PANX1, PAPPA, PAQR3, PARM1, PARN, PARP4, PARP8, PAWR, PBXIP1, PCBP4, PCDH7, PCDHB4, PCGF5, PCGF6, PCK2, PCM1, PCNX1, PCOLCE, PDAP1, PDCD6IP, PDE12, PDE1A, PDE1C, PDE4DIP,
PDGFA, PDGFRL, PDK3, PDLIM1, PDLIM2, PDLIM5, PELO, PERP, PES1, PEX3, PFKP, PGAP2, PGGT1B, PGM3, PGRMC2, PHF10, PHF3, PHGDH, PHLDA1, PHLDA3, PHLDB2, PHOSPHO1, PHTF2, PHYKPL, PI16,
PICALM, PID1, PIGK, PIGN, PIK3CB, PIM1, PIP4K2A, PIP5K1A, PIR, PITPNM1, PJA2, PKN1, PKP2, PLA1A, PLA2G12A, PLA2G4A, PLA2G7, PLAA, PLAGL1, PLBD2, PLCD3, PLCG2, PLCL2, PLCXD2, PLD3,
PLEK, PLEKHA4, PLEKHM2, PLEKHO1, PLK2, PLK4, PLOD2, PLP2, PLPP1, PLPP2, PLPP5, PLS3, PLVAP, PLXNA4, PLXNB2, PMEPA1, PMM1, PMP22, POLD4, POLE3, POLR1D, POLR1E, POLR1F, POLR2A, POLR3A,
POLR3B, POLR3G, PON2, POPDC2, POR, POSTN, PPFIA1, PPFIBP1, PPFIBP2, PPIC, PPIG, PPP1R12A, PPP1R13L, PPP1R15A, PPP2CA, PPRC1, PRAF2, PRDM2, PRDM4, PRELID1, PRG4, PRIM2, PRKAB2, PRKAG2, PRKAR1A,
PRKCD, PRMT1, PRMT2, PROCR, PRPF31, PRPF40A, PRRC1, PRRX1, PRSS23, PRUNE1, PRUNE2, PSAT1, PSCA, PSMD11, PSMD8, PSMD9, PSPC1, PSPH, PTER, PTGER1, PTGIR, PTGS2, PTN, PTPN12, PTPN14,
PTPN2, PTPN9, PTPRD, PTPRF, PTTG1IP, PTX3, PUS1, PUS7, PUS7L, PWP1, PXK, PYCR1, QSOX1, QTGAL, RAB11FIP5, RAB20, RAB23, RAB31, RAB32, RAB34, RAB3GAP1, RAB3GAP2, RAB7B, RAB8B, RABGAP1,
RABGAP1L, RABIF, RAD23B, RAD50, RAI14, RALA, RALGPS1, RARS1, RASL11B, RBBP8, RBM24, RBM25, RBM3, RBM34, RBM39, RBMS1, RBMS3, RBMX2, RBP1, RBPMS, RCAN1, RCAN3, RCC2, RDH11, REEP6,
RELB, RELN, RENBP, RESF1, RETREG1, RFC3, RGS1, RGS19, RGS7BP, RHBDD1, RHOBTB3, RHOC, RIC8A, RIOK1, RIOK3, RLF, RLIM, RND1, RND3, RNF103, RNF103-CHMP3, RNF144B, RNF149, RNF185, RO60,
RORA, RORB, RPAP3, RPF2, RPGR, RPL22, RPL3, RPL4, RPLP1, RPRD2, RPS20, RPS6KA3, RRAD, RRAGC, RRAS2, RRBP1, RRP1, RRP12, RSAD1, RSF1, RSPH3, RSPRY1, RSU1, RTCB, RTF2,
RTN4, RUFY3, RUNX1, RUNX2, RUSC1, RUSC2, RUVBL1, RYR2, RYR3, S100A11, S100A4, S100A6, S100B, SALL1, SAMD4A, SAMD8, SARS1, SBDS, SBF1, SBSN, SCAF1, SCAP, SCFD1, SCFD2, SCIN,
SCN3B, SCN5A, SCN7A, SCN8A, SCPEP1, SDAD1, SDC1, SDF4, SEC16B, SEC23B, SEL1L, SELP, SELPLG, SEMA3B, SEMA3D, SEPTIN11, SEPTIN5, SEPTIN6, SERHL, SERHL2, SERPINA3, SERPINB6, SERPINE1, SERPINE2, SERPINF1,
SERPING1, SESN2, SET, SETSIP, SF1, SFI1, SFRP1, SFRP2, SGPL1, SGTA, SH3BP5, SH3GL1, SH3GL2, SH3KBP1, SHB, SHC4, SHISA3, SHISA4, SHKBP1, SHMT1, SHMT2, SHROOM2, SHROOM3, SIK3, SIRPA,
SIRPB1, SIRPG, SIRT2, SKAP2, SKIL, SLA, SLC10A3, SLC11A2, SLC12A4, SLC13A4, SLC16A3, SLC19A2, SLC1A3, SLC1A4, SLC20A1, SLC22A4, SLC25A4, SLC25A5, SLC30A4, SLC30A7, SLC35F6, SLC38A1, SLC38A2, SLC38A7, SLC39A6,
SLC3A2, SLC41A2, SLC41A3, SLC43A2, SLC50A1, SLC5A3, SLC60A1, SLC66A3, SLC6A6, SLC6A8, SLC6A9, SLC7A1, SLC7A3, SLC7A5, SLC7A6, SLC9A9, SLCO2A1, SLF2, SLIT1, SLIT2, SLU7, SMAD1, SMAD4, SMAD6, SMAD7,
SMAP1, SMC4, SMC6, SMIM14, SMO, SMOC1, SMURF1, SMYD2, SMYD5, SNAP91, SND1, SNHG16, SNHG5, SNRNP35, SNRNP70, SNX4, SNX5, SNX6, SNX8, SOAT1, SOCS3, SOD3, SORBS1, SORBS3, SOST,
SOX21, SPARC, SPART, SPC25, SPHK1, SPIRE1, SPP1, SPRED1, SPRR1A, SPRR1B, SPTLC2, SQSTM1, SRGAP2, SRM, SRPX, SRPX2, SRR, SRRM1, SRSF5, SRSF6, SRXN1, SSR1, STAM, STAM2, STAMBP,
STAMBPL1, STAP2, STAR, STARD5, STAT3, STAU2, STBD1, STC2, STEAP1, STEAP1B, STEAP2, STING1, STK3, STRN, STT3A, STT3B, STX11, STX12, STX16, STXBP1, STYXL2, SUCNR1, SUCO, SULF1, SUMF1,
SUPT5H, SVEP1, SYNCRIP, SYNE1, SYNGR1, SYNPO, SYNPO2L, TAF1D, TAF4B, TAGAP, TAGLN, TANC2, TAPT1, TARS1, TBC1D15, TBC1D20, TBC1D23, TBCD, TBCEL, TBL1X, TBL1XR1, TBL1Y, TBX15, TBX20, TCEA1,
TCF21, TCF25, TECPR1, TENM4, TEX10, TFAM, TFCP2L1, TFRC, TGFB2, TGFB3, TGFBR1, TGM2, THBS1, THBS4, THOC2, THOP1, THSD4, THUMPD1, THUMPD3, TIAM2, TIGAR, TIMP1, TIPIN, TJAP1, TLK2,
TLN1, TLR1, TLR4, TM4SF1, TMA16, TMBIM1, TMCO4, TMEM116, TMEM119, TMEM144, TMEM176A, TMEM176B, TMEM181, TMEM184C, TMEM209, TMEM45A, TMEM62, TMEM87B, TNC, TNFRSF11B, TNFRSF12A, TNFRSF1A, TNFRSF1B, TNIP1, TNIP2,
TNKS, TNMD, TNNT3, TNRC6C, TNS1, TOM1, TOP2A, TOR1AIP2, TP53, TPD52, TPM4, TPP2, TPR, TPRKB, TPX2, TRA2B, TRDMT1, TREM2, TRIB3, TRIM16, TRIM16L, TRIM24, TRIM28, TRIM44, TRIM47,
TRIM63, TRIP4, TRIT1, TRMT10A, TRMT6, TRNT1, TSEN54, TSHZ2, TSLIG1, TSN, TSPAN17, TSPAN31, TSPYL2, TSR1, TSR3, TTBK2, TTC14, TTC39B, TTC8, TTF2, TTI2, TTLL11, TTLL7, TUBB2A, TUBB2B,
TUBB6, TUFT1, TULP4, TUT7, TWF1, TXNDC5, TXNRD1, TYMS, U2SURP, UAP1L1, UBA3, UBA5, UBAP2L, UBB, UBC, UBE2E2, UBE2G2, UBE2QL1, UBR4, UBXN4, UCHL1, UCK2, UEVLD, UFL1, UFM1,
UFSP2, UGCG, UGDH, UGP2, UNC5B, UPP1, UPRT, URI1, USO1, USP16, USP20, USP22, USP28, USP34, USP39, USP4, USP40, USP47, USP53, USP6NL, USP7, UTP14A, UTP14C, UTP3, UTP4,
UTP6, UXS1, VAMP1, VARS1, VASP, VAT1, VCAM1, VCAN, VEGFA, VEGFD, VGLL3, VIM, VOPP1, VPS11, VPS33B, VPS36, VPS37A, VPS41, VPS53, VSIG4, VWF, WARS1, WASHC2A, WASHC2C, WASHC4,
WASHC5, WBP2, WDR1, WDR26, WDR36, WDR4, WDR43, WDR47, WDR73, WDR74, WDR75, WDR77, WIPI1, WWP1, WWP2, WWTR1, XIRP1, XIST, XPNPEP1, XPOT, XRN1, XRN2, YARS1, YWHAZ, ZBTB22,
ZBTB8B, ZC2HC1A, ZC3H7B, ZCCHC4, ZDHHC2, ZDHHC4, ZEB2, ZFAND2A, ZFP28, ZFP37, ZFP90, ZFR, ZFYVE16, ZFYVE19, ZMAT3, ZNF107, ZNF208, ZNF25, ZNF251, ZNF268, ZNF346, ZNF385B, ZNF397, ZNF398, ZNF414,
ZNF484, ZNF493, ZNF600, ZNF697, ZNF704, ZNF729, ZNF91, ZNF99, ZNHIT6, ZNRF2, ZPR1, ZRANB1, ZSCAN18, ZSWIM4, ZWINT, ZXDC, ZYX
